# CPC009 VCAP 6H-flunisolide-10.0

Organism: Homo sapiens
Source: Enrichr library LINCS L1000 Chem Pert
Set type: genes differentially expressed after treatment with a drug or compound
Resource: https://clue.io/

Up-regulated or higher (80):
- AAGAB (alpha and gamma adaptin binding protein)
- AAK1 (AP2 associated kinase 1)
- AASS (aminoadipate-semialdehyde synthase)
- ABI2 (abl interactor 2)
- ADAM28 (ADAM metallopeptidase domain 28)
- ADCYAP1 (adenylate cyclase activating polypeptide 1)
- AKAP13 (A-kinase anchoring protein 13)
- AKTIP (AKT interacting protein)
- AMDHD2 (amidohydrolase domain containing 2)
- ANGPT2 (angiopoietin 2)
- APBB2 (amyloid beta precursor protein binding family B member 2)
- APEH (acylaminoacyl-peptide hydrolase)
- ARSL (arylsulfatase L)
- ATG14 (autophagy related 14)
- ATG9A (autophagy related 9A)
- ATP11B (ATPase phospholipid transporting 11B (putative))
- AURKA (aurora kinase A)
- BABAM2 (BRISC and BRCA1 A complex member 2)
- BCAP29 (B cell receptor associated protein 29)
- BCAT1 (branched chain amino acid transaminase 1)
- BTD (biotinidase)
- BTG3 (BTG anti-proliferation factor 3)
- C1GALT1 (core 1 synthase, glycoprotein-N-acetylgalactosamine 3-beta-galactosyltransferase 1)
- C5 (complement C5)
- CACNA1D (calcium voltage-gated channel subunit alpha1 D)
- CAMTA1 (calmodulin binding transcription activator 1)
- CAPRIN1 (cell cycle associated protein 1)
- CCDC144A (coiled-coil domain containing 144A)
- CD4 (CD4 molecule)
- CD7 (CD7 molecule)
- CD8B (CD8 subunit beta)
- CENPN (centromere protein N)
- CFH (complement factor H)
- CIB2 (calcium and integrin binding family member 2)
- CILP (cartilage intermediate layer protein)
- CRYGA (crystallin gamma A)
- CRYGC (crystallin gamma C)
- CSNK1G1 (casein kinase 1 gamma 1)
- CYLD (CYLD lysine 63 deubiquitinase)
- CYP2C9 (cytochrome P450 family 2 subfamily C member 9)
- DDB2 (damage specific DNA binding protein 2)
- DDIT4 (DNA damage inducible transcript 4)
- DOCK2 (dedicator of cytokinesis 2)
- EIF4EBP2 (eukaryotic translation initiation factor 4E binding protein 2)
- EN2 (engrailed homeobox 2)
- ENTREP3 (endosomal transmembrane epsin interactor 3)
- ERG (ETS transcription factor ERG)
- ESR1 (estrogen receptor 1)
- EZH1 (enhancer of zeste 1 polycomb repressive complex 2 subunit)
- FBN2 (fibrillin 2)
- FGF14 (fibroblast growth factor 14)
- FOXD2 (forkhead box D2)
- GADD45B (growth arrest and DNA damage inducible beta)
- GOLGA2 (golgin A2)
- GRIK1 (glutamate ionotropic receptor kainate type subunit 1)
- GRM4 (glutamate metabotropic receptor 4)
- GYPA (glycophorin A (MNS blood group))
- HESX1 (HESX homeobox 1)
- IFNA2 (interferon alpha 2)
- IL16 (interleukin 16)
- IPO9 (importin 9)
- ISOC1 (isochorismatase domain containing 1)
- JPT2 (Jupiter microtubule associated homolog 2)
- LAMC3 (laminin subunit gamma 3)
- MNAT1 (MNAT1 component of CDK activating kinase)
- MYOZ2 (myozenin 2)
- PGRMC1 (progesterone receptor membrane component 1)
- PIGH (phosphatidylinositol glycan anchor biosynthesis class H)
- PLS1 (plastin 1)
- PTK2B (protein tyrosine kinase 2 beta)
- PUDP (pseudouridine 5'-phosphatase)
- RENBP (renin binding protein)
- REX1BD (required for excision 1-B domain containing)
- RNF34 (ring finger protein 34)
- SMYD3 (SET and MYND domain containing 3)
- SORBS3 (sorbin and SH3 domain containing 3)
- TRAPPC11 (trafficking protein particle complex subunit 11)
- TRPM3 (transient receptor potential cation channel subfamily M member 3)
- XK (X-linked Kx blood group antigen, Kell and VPS13A binding protein)
- ZWINT (ZW10 interacting kinetochore protein)

Down-regulated or lower (53):
- ACTB (actin beta)
- AIMP1 (aminoacyl tRNA synthetase complex interacting multifunctional protein 1)
- AKT1 (AKT serine/threonine kinase 1)
- APOC4 (apolipoprotein C4)
- APRT (adenine phosphoribosyltransferase)
- ASGR2 (asialoglycoprotein receptor 2)
- ATOX1 (antioxidant 1 copper chaperone)
- ATRN (attractin)
- BRCA2 (BRCA2 DNA repair associated)
- C2CD2L (C2CD2 like)
- CCNG1 (cyclin G1)
- CDKN2D (cyclin dependent kinase inhibitor 2D)
- CEP43 (centrosomal protein 43)
- CHMP6 (charged multivesicular body protein 6)
- CLCA1 (chloride channel accessory 1)
- CLK4 (CDC like kinase 4)
- COPB2 (coat protein complex I subunit beta 2)
- CRK (CRK proto-oncogene, adaptor protein)
- CTDP1 (CTD phosphatase 1)
- CTNND1 (catenin delta 1)
- DNAJC22 (DnaJ heat shock protein family (Hsp40) member C22)
- DOCK9 (dedicator of cytokinesis 9)
- EIF1 (eukaryotic translation initiation factor 1)
- EPS8L2 (EPS8 signaling adaptor L2)
- ERN1 (endoplasmic reticulum to nucleus signaling 1)
- GINS1 (GINS complex subunit 1)
- GM2A (ganglioside GM2 activator)
- GOLPH3L (golgi phosphoprotein 3 like)
- GPATCH8 (G-patch domain containing 8)
- GPR161 (G protein-coupled receptor 161)
- HLA-DRA (major histocompatibility complex, class II, DR alpha)
- HSPA13 (heat shock protein family A (Hsp70) member 13)
- ICAM3 (intercellular adhesion molecule 3)
- LHX1 (LIM homeobox 1)
- LMO4 (LIM domain only 4)
- MBD3 (methyl-CpG binding domain protein 3)
- NOTCH1 (notch receptor 1)
- PEA15 (proliferation and apoptosis adaptor protein 15)
- PLEKHH3 (pleckstrin homology, MyTH4 and FERM domain containing H3)
- POU5F1P4 (POU class 5 homeobox 1 pseudogene 4)
- PPWD1 (peptidylprolyl isomerase domain and WD repeat containing 1)
- PREPL (prolyl endopeptidase like)
- PSMG1 (proteasome assembly chaperone 1)
- RBM6 (RNA binding motif protein 6)
- RFX5 (regulatory factor X5)
- RPL39L (ribosomal protein L39 like)
- SESN1 (sestrin 1)
- SHB (SH2 domain containing adaptor protein B)
- SKIC2 (SKI2 subunit of superkiller complex)
- SLC19A4P (solute carrier family 19 member 4, pseudogene)
- SMNDC1 (survival motor neuron domain containing 1)
- SPEN (spen family transcriptional repressor)
- ZNF451 (zinc finger protein 451)
